Set: TACSTD2
Organism: Homo sapiens
Source: Harmonizome dataset LINCS L1000 CMAP CRISPR Knockout Consensus Signatures
Set type: gene perturbation
Association: gene-gene associations by differential expression of gene A following perturbation of gene B
Measurement: gene expression by L1000 assay
tumor-associated calcium signal transducer 2. This intronless gene encodes a carcinoma-associated antigen. This antigen is a cell surface receptor that transduces calcium signals. Mutations of this gene have been associated with gelatinous drop-like corneal dystrophy.[provided by RefSeq, Dec 2009] (NCBI Entrez Gene Database, 4070)
Link: https://ncbi.nlm.nih.gov/gene/4070

Increased expression (250):
ATF3, HSPA1A, TACSTD2, MAMLD1, DEFB1, CRYAB, LCN2, KRT14, CXCL8, XIC, CITED2, CA2, SCGB2A1, CCL20, PTGES, S100P, DHRS2, WT1, KRT23, ARID4A, IFI27, PUF60, BIRC3, ISG15, VAMP8,
CTSD, NVL, HTRA1, LBH, HMOX1, MUC16, STK17A, KLK5, DSP, H2BC5, KLF6, KLK7, PLK2, SCGB1D2, STK10, PLAAT4, BIK, CLEC11A, PEG10, TGFA, TFRC, AMDHD2, FGFR1, LYPD1, PKP2,
MDK, SLC3A1, PPP1R15A, ARG1, TMPRSS4, MX1, SLC1A1, LY6E, KRT19, SERPINB2, ELF3, JUP, AZGP1, LGALS3, NEU1, F2RL1, NKG7, ANPEP, GRB7, FXYD2, ADGRG2, CST7, PROM1, CLIP2, CSTA,
IRF7, ZMAT3, IFI6, ELF4, GADD45A, ANXA9, CALML5, TGFBR2, CAV2, INAVA, KLK8, IER5, BCL2L1, PDZK1, UGCG, HSPA4L, CFB, BCL3, FOLR1, SGCE, G0S2, SLC30A1, IFIT1, AMOTL2, ABCC4,
ETNK1, PTK2B, HSPA12A, MOSPD1, NT5E, QPRT, PSPH, RASGRP1, PHLDA2, DDIT3, GRAMD2B, FLRT3, MAP1LC3B, EGR3, GOLT1B, YPEL5, PDZK1IP1, ASS1, ATP6V0B, AHR, KRAS, KRT7, AGRN, FJX1, RRAD,
IL6R, SMURF2, ACAN, TPM4, CHIC2, ZFP36L1, KDM6A, KLK6, TNFRSF12A, VPREB1, KLK10, GPR137B, MFAP3L, S100A11, TRAPPC6A, TFPI2, CXCL1, TUBB2A, ZNF394, GAREM1, SIX2, RIOK3, ABCG2, ARHGAP29, C21orf91,
MGLL, GUK1, SCG5, AKAP8L, GDF15, GRAMD1C, FTH1, TPBG, SLPI, SSBP2, EYA2, SCGB2A2, EPCAM, CRABP2, BIN1, NRBF2, TNFAIP8, SERPINH1, KRT17, PLIN2, KLHL24, CTSW, ASNS, CCL5, IGF1R,
SORL1, ITM2C, TARP, E2F2, NXN, APMAP, ZNF468, IFRD1, TYMS, FOSL2, VCAM1, SDC4, TEX10, RCAN1, CLDN4, DKK1, IGLL1, ATP6V0D1, MYRF, CA12, TNFRSF10B, CST6, DSC1, RRAGD, MGAM,
NPIPB3, MMP8, CYBA, HOMER3, ANXA4, MICB, PLCE1, UPP1, ADAT1, XCL1, ABHD5, JMJD6, GLDC, CLDN10, NOTCH2NLA, SLC34A2, BBOX1, PLLP, IFIT3, PPM1A, PTPN14, TIPARP, CTSA, KRT8, GRB14,
ARPC1B, LCE2B, SERPINB1, STAT1, RELB, MRS2, ADD3, TSC22D1, WASF1, S100A9, C1GALT1, PDGFC, DNAJB9, MCL1, SOX4, OGA, FAM110B, MT1X, RAB11FIP1, ALAS2, FOSB, SLC38A2, MBNL2, NAT1, RAB9A

Decreased expression (250):
MAP7, GNAS, USP7, RPS4Y1, PLA2G2A, LMO3, DPYSL3, TMEM158, CEACAM5, MMP12, MYH11, KDM5D, COLEC12, CHGB, CHEK2, GRIA2, SPARC, PMP22, RGS5, CD163, TGM2, DACH1, DUOX2, PCP4, CD36,
RNASE6, SCD, CXCL14, CPE, NEBL, ALDH1A1, A2M, TBX3, PCSK1, MS4A4A, LRRN3, MGP, EPB41L3, GAPDH, TLR4, MAOA, EIF1AY, TMEM176B, ACTG2, TFF1, IGFBP5, DPYD, MAP3K5, HSD17B6, NME4,
COL5A2, OLFM4, MTUS1, NTRK2, ALDH3A2, ACKR3, ZNF589, ANOS1, NTS, BASP1, ADH1B, LGR5, SPOCK1, MS4A6A, LIMCH1, MTARC1, SFTPA2, PBX1, VSIG4, CCR1, ATP8A1, HOPX, IL13RA2, GJA1, PLTP,
PRAME, VSNL1, FOXF1, CD302, TMEM176A, PCDH9, OLFM1, PGD, SFTPD, GIMAP4, DDR2, EPHB2, GIMAP6, TIMP3, NRN1, BNIP3, ENO2, DEFA5, SOX11, LUM, SELENOP, FHL1, SNHG14, DDX17, CASP10,
DEFA6, FASN, PPP1CC, PTGIS, TNC, GRK5, PNISR, SLCO4A1, FN1, CNN1, CD14, LMOD1, CD93, NUP205, ADAMDEC1, DUT, AQP4, CBX1, MAGEA3, SUB1, CPS1, PCOLCE, AQP1, TPD52, SRSF4,
FGL2, PHACTR2, SMARCA1, LXN, GNA14, PAX6, FSTL1, C1QB, MAP2K6, AOC3, ARHGEF40, AKAP7, WFDC1, GSTT1, PTPRN2, NOX1, SCD5, FABP4, IKZF1, PDZRN3, ADM, GALNT12, ACTB, CYFIP1, KDM1A,
PTMA, CEACAM6, ATP6V0E2, PLCB4, INSM1, ABLIM1, EPHB3, C1QA, VIM, PLN, SNX1, IL33, FOCAD, KIF15, IDO1, FLT1, HNRNPA3, NID1, MFAP4, VCAN, BEX1, CLCA1, ASPN, CDO1, MERTK,
GPX2, SPARCL1, REG3A, PRKD3, RARRES1, CPQ, NDFIP1, BCL11A, JAM3, LTA4H, TCF4, TIE1, TAGLN, GLUL, PSRC1, PRKDC, SREBF1, KIF20A, PRKACB, FXYD6, PARVB, HBB, CARTPT, GBP1, SMARCC2,
SDC2, ZFP36L2, AKT3, SRSF1, MLEC, TRIP13, HOXB13, SPINK4, PDIA3, HNMT, SLC37A4, COL4A6, MYH10, TAF15, SV2A, MARCO, CTSB, ID1, PTPRD, NOVA1, ICMT, GPATCH8, SERPINB6, DNASE1L1, CCL11,
HMGB1, PRPSAP1, GSTM3, SH3BGRL, USP9Y, SRC, ANP32A, TCIM, AXL, HNRNPR, TMSB15A, SERPINF1, TLE4, FBLN1, TBC1D16, RNASE1, PLPP3, QPCT, TADA2A, RUFY3, SORBS1, ZMYM3, CXCL9, EP400, KIF1B
